MK-6892
Homo sapiens, Harmonizome dataset DeepCoverMOA Drug Mechanisms of Action

Link: https://pubchem.ncbi.nlm.nih.gov/compound/135416394
Set type: drug perturbation
Association: gene-small molecule associations by differential expression of gene following small molecule perturbation
Measurement: protein expression by mass spectrometry

High expression (100):
- PEX7 (peroxisomal biogenesis factor 7)
- AZGP1 (alpha-2-glycoprotein 1, zinc-binding)
- ENO1 (enolase 1)
- NEK2 (NIMA related kinase 2)
- MYH6 (myosin heavy chain 6)
- HDAC5 (histone deacetylase 5)
- MYL6 (myosin light chain 6)
- SPC24 (SPC24 component of NDC80 kinetochore complex)
- RPLP1 (ribosomal protein lateral stalk subunit P1)
- BMP4 (bone morphogenetic protein 4)
- LGALSL (galectin like)
- ODC1 (ornithine decarboxylase 1)
- ZNF652 (zinc finger protein 652)
- GABRQ (gamma-aminobutyric acid type A receptor subunit theta)
- SAXO6 (stabilizer of axonemal microtubules 6)
- RPL27A (ribosomal protein L27a)
- RPS26 (ribosomal protein S26)
- NCAM1 (neural cell adhesion molecule 1)
- ALMS1 (ALMS1 centrosome and basal body associated protein)
- GM2A (ganglioside GM2 activator)
- RPL34 (ribosomal protein L34)
- DOHH (deoxyhypusine hydroxylase)
- PRR3 (proline rich 3)
- GOLGA4 (golgin A4)
- DDT (D-dopachrome tautomerase)
- HBA1 (hemoglobin subunit alpha 1)
- RGPD8 (RANBP2 like and GRIP domain containing 8)
- TMEM41B (transmembrane protein 41B)
- UBQLN1 (ubiquilin 1)
- CCDC91 (coiled-coil domain containing 91)
- RPE (ribulose-5-phosphate-3-epimerase)
- DIXDC1 (DIX domain containing 1)
- RPL32 (ribosomal protein L32)
- ISCA2 (iron-sulfur cluster assembly 2)
- CEP44 (centrosomal protein 44)
- TMSB10 (thymosin beta 10)
- RGN (regucalcin)
- SLC71A2 (solute carrier family 71 member 2)
- RPL36 (ribosomal protein L36)
- RPS23 (ribosomal protein S23)
- VAV1 (vav guanine nucleotide exchange factor 1)
- RNF138 (ring finger protein 138)
- CALM2 (calmodulin 2)
- PPP3R1 (protein phosphatase 3 regulatory subunit B, alpha)
- ZNF697 (zinc finger protein 697)
- BOK (BCL2 family apoptosis regulator BOK)
- LYST (lysosomal trafficking regulator)
- TEC (tec protein tyrosine kinase)
- POLR2L (RNA polymerase II, I and III subunit L)
- TFCP2L1 (transcription factor CP2 like 1)
- NAV2 (neuron navigator 2)
- C6orf62 (chromosome 6 open reading frame 62)
- TP73 (tumor protein p73)
- ATP5F1D (ATP synthase F1 subunit delta)
- PAQR4 (progestin and adipoQ receptor family member 4)
- SYBU (syntabulin)
- NOP16 (NOP16 nucleolar protein)
- TRMT112 (tRNA methyltransferase activator subunit 11-2)
- ADCK1 (aarF domain containing kinase 1)
- CENPP (centromere protein P)
- IVNS1ABP (influenza virus NS1A binding protein)
- TCF19 (transcription factor 19)
- RAB30 (RAB30, member RAS oncogene family)
- ZNRF1 (zinc and ring finger 1)
- BOLA2 (bolA family member 2)
- SDHC (succinate dehydrogenase complex subunit C)
- ZFAND6 (zinc finger AN1-type containing 6)
- NFE2L1 (NFE2 like bZIP transcription factor 1)
- NAGS (N-acetylglutamate synthase)
- GATC (glutamyl-tRNA amidotransferase subunit C)
- MRPL34 (mitochondrial ribosomal protein L34)
- TMEM106C (transmembrane protein 106C)
- LGALS1 (galectin 1)
- FBF1 (Fas binding factor 1)
- MRPL57 (mitochondrial ribosomal protein L57)
- TRIM8 (tripartite motif containing 8)
- SHC4 (SHC adaptor protein 4)
- SUMO2 (small ubiquitin like modifier 2)
- ZNRD2 (zinc ribbon domain containing 2)
- NOS3 (nitric oxide synthase 3)
- GCSH (glycine cleavage system protein H)
- RPL24 (ribosomal protein L24)
- ZNF184 (zinc finger protein 184)
- CCNE1 (cyclin E1)
- NIN (ninein)
- GPBP1 (GC-rich promoter binding protein 1)
- NUDT6 (nudix hydrolase 6)
- NUCB1 (nucleobindin 1)
- RNASEH2C (ribonuclease H2 subunit C)
- POLR2J (RNA polymerase II subunit J)
- SZT2 (SZT2 subunit of KICSTOR complex)
- ZNF410 (zinc finger protein 410)
- RNF145 (ring finger protein 145)
- BAIAP2 (BAR/IMD domain containing adaptor protein 2)
- PEG10 (paternally expressed 10)
- S100A2 (S100 calcium binding protein A2)
- TRIM46 (tripartite motif containing 46)
- ATAD5 (ATPase family AAA domain containing 5)
- ZCCHC10 (zinc finger CCHC-type containing 10)
- ZNF100 (zinc finger protein 100)

Low expression (98):
- AKR1C3 (aldo-keto reductase family 1 member C3)
- BID (BH3 interacting domain death agonist)
- TRIM29 (tripartite motif containing 29)
- RPL37 (ribosomal protein L37)
- TTLL4 (tubulin tyrosine ligase like 4)
- RPL29 (ribosomal protein L29)
- KIAA1958 (KIAA1958)
- CFAP57 (cilia and flagella associated protein 57)
- H1-6 (H1.6 linker histone, cluster member)
- FAM171A1 (family with sequence similarity 171 member A1)
- C12orf60 (chromosome 12 open reading frame 60)
- ANKRD10 (ankyrin repeat domain 10)
- FAM171A2 (family with sequence similarity 171 member A2)
- DOP1A (DOP1 leucine zipper like protein A)
- LLPH (LLP homolog, long-term synaptic facilitation factor)
- CMC4 (C-X9-C motif containing 4)
- TNFRSF10B (TNF receptor superfamily member 10b)
- TCTN2 (tectonic family member 2)
- FRMPD1 (FERM and PDZ domain containing 1)
- SLC6A17 (solute carrier family 6 member 17)
- DOCK4 (dedicator of cytokinesis 4)
- MED31 (mediator complex subunit 31)
- MFF (mitochondrial fission factor)
- PLK2 (polo like kinase 2)
- CCDC32 (coiled-coil domain containing 32)
- DCTPP1 (dCTP pyrophosphatase 1)
- ADPRHL1 (ADP-ribosylhydrolase like 1)
- KMT2B (lysine methyltransferase 2B)
- WIPI1 (WD repeat domain, phosphoinositide interacting 1)
- CDC37L1 (cell division cycle 37 like 1, HSP90 cochaperone)
- SLC45A4 (solute carrier family 45 member 4)
- ANKRD18B (ankyrin repeat domain 18B)
- FTL (ferritin light chain)
- PGK2 (phosphoglycerate kinase 2)
- PSMC1 (proteasome 26S subunit, ATPase 1)
- TMEM160 (transmembrane protein 160)
- MYH16 (myosin heavy chain 16)
- MIS12 (MIS12 kinetochore complex component)
- PPP1R3D (protein phosphatase 1 regulatory subunit 3D)
- MED12L (mediator complex subunit 12L)
- RNF130 (ring finger protein 130)
- PRG4 (proteoglycan 4)
- CMC2 (C-X9-C motif containing 2)
- RNF17 (ring finger protein 17)
- ZRSR2 (zinc finger CCCH-type, RNA binding motif and serine/arginine rich 2)
- ANKRD46 (ankyrin repeat domain 46)
- GDF15 (growth differentiation factor 15)
- NAXE (NAD(P)HX epimerase)
- NIPA1 (NIPA magnesium transporter 1)
- RNF185 (ring finger protein 185)
- CDA (cytidine deaminase)
- KLHL5 (kelch like family member 5)
- DENND6A (DENN domain containing 6A)
- ZNF362 (zinc finger protein 362)
- TIMM10B (translocase of inner mitochondrial membrane 10B)
- B2M (beta-2-microglobulin)
- UBE2N (ubiquitin conjugating enzyme E2 N)
- SLC6A8 (solute carrier family 6 member 8)
- PPCDC (phosphopantothenoylcysteine decarboxylase)
- PSIP1 (PC4 and SRSF1 interacting protein 1)
- NAP1L1 (nucleosome assembly protein 1 like 1)
- TOMM5 (translocase of outer mitochondrial membrane 5)
- ARHGEF39 (Rho guanine nucleotide exchange factor 39)
- TTC3 (tetratricopeptide repeat domain 3)
- TRMT2B (tRNA methyltransferase 2B)
- APLF (aprataxin and PNKP like factor)
- MGST3 (microsomal glutathione S-transferase 3)
- PTTG1IP (PTTG1 interacting protein)
- MT-ND4 (mitochondrially encoded NADH dehydrogenase 4)
- FBXL2 (F-box and leucine rich repeat protein 2)
- BCL2L13 (BCL2 like 13)
- LNX2 (ligand of numb-protein X 2)
- PPP2R3A (protein phosphatase 2 regulatory subunit B''alpha)
- MMP14 (matrix metallopeptidase 14)
- C19orf25 (chromosome 19 open reading frame 25)
- FKBP1A (FKBP prolyl isomerase 1A)
- PPP1R2B (PPP1R2 family member B)
- COQ9 (coenzyme Q9)
- ITM2B (integral membrane protein 2B)
- NOP10 (NOP10 ribonucleoprotein)
- NF1 (neurofibromin 1)
- ZBTB46 (zinc finger and BTB domain containing 46)
- FZD2 (frizzled class receptor 2)
- ROGDI (rogdi atypical leucine zipper)
- ACTN4 (actinin alpha 4)
- KDELR1 (KDEL endoplasmic reticulum protein retention receptor 1)
- FBXL15 (F-box and leucine rich repeat protein 15)
- TTC19 (tetratricopeptide repeat domain 19)
- NBPF20 (NBPF member 20)
- PPP2R5C (protein phosphatase 2 regulatory subunit B'gamma)
- ARHGEF19 (Rho guanine nucleotide exchange factor 19)
- ATXN7L1 (ataxin 7 like 1)
- PDCD5 (programmed cell death 5)
- MT-ND5 (mitochondrially encoded NADH dehydrogenase 5)
- MRPS24 (mitochondrial ribosomal protein S24)
- FGGY (FGGY carbohydrate kinase domain containing)
- MPV17L2 (MPV17 mitochondrial inner membrane protein like 2)
- PBLD (phenazine biosynthesis like protein domain containing)
